# Differentially Expressed Genes In Corpus Callosum Of BN, BACHD And WT Mice PMID31015293

Organism: Mus musculus
Source: Enrichr library HDSigDB Mouse 2021
Set type: gene signatures collected for Huntington's disease research
Resource: https://www.hdinhd.org/

Genes (333):
Actl6b, Rasl10a, Rab11fip5, Gprin1, Rell2, Pld3, Synpo, Kcnc4, Pde4a, Rtn2, Rusc1, Mpped1, Sparcl1, Ctxn1, Pdk4, Nvl, Vwf, Dhx37, Kcns1, Lin7b, Tmem248, Pi4ka, Rnf208, Nup188, Meg3,
Ankrd13d, Psd, Tle1, Klc2, Syt7, Clstn3, Arhgef4, Cdk5r2, Npas1, Fndc4, Cpox, Kcnq2, Lynx1, Smim10l1, Ube2h, Fzd7, Atcay, Chrd, Sorbs1, Cit, Grin1, Fbxo41, Cfl2, Pde4dip, Pcsk2,
Ptp4a1, Zfta, Ppfia3, Adgrl1, Rbm47, Dlg4, Ak4, Cyp26b1, Pcnx2, Ltk, Ufm1, Ncs1, Slc25a18, Prkar1b, Abhd8, Stx1a, Pdlim7, Agap2, Map3k10, Telo2, Mllt10, Grk2, Sema6b, Plp1, Gdf1,
Cltb, Imp3, C1qtnf4, Tmem127, Adcy1, Ptms, Slc30a3, Syt12, Aspa, Cldn5, Clec2l, Ppp1r15b, Tmem151b, Fgfr1, Cct3, Snx33, Clec16a, Crhr1, Map3k9, Lrp6, Ap3b2, Trim59, Baiap2, Kcnj11, Shank1,
Igfbp6, Cabp1, Chst3, Map3k1, Anp32e, Neurl1b, Psat1, Als2cl, Tubb3, Podxl2, Mns1, Gnai1, Adnp, Dgkz, Fgfr1op2, Prkcd, Celsr3, Epha10, Slc6a17, Nup214, Jph3, Brsk1, Kcnab2, Gpr162, Fabp3,
Rps6kl1, Mettl16, Septin3, Zmat4, Pcdhgb6, Arrdc3, Gnaz, C1ql2, Celsr2, Rps2, Elapor1, Crk, Pacsin1, Grid1, Selenom, Dnm1, Kcnj9, Cacna1c, Inpp5j, Arhgef17, Rpl38, Rplp2-ps1, Myh7b, Miat, Dmtn,
Adipor2, Stx1b, Tubgcp5, Camk2n2, Cfap44, Hlf, Cnih3, Tmem240, Kank3, Pip5k1c, Cxcl14, Ccdc184, Inpp5e, Fam131a, Nrsn1, Kat2b, Gapdhrt2, Clstn1, Sidt1, Cntnap1, Mapk8ip2, Pik3cd, Tspan2, Rnaseh2c, Snhg11,
Mgst3, Smyd2, Bmerb1, Kcnc1, Mras, Septin5, Kcnh3, Gldc, Ermn, Anln, Snph, Chpf, Dlgap3, Clk4, Lamp2, Pigm, Ptprn, Nom1, Agap3, Sccpdh, Pcdh19, Grb14, Sh3bp1, Faim2, Gpr107,
Rims3, Diras1, Extl1, Gng13, Sult4a1, Ahdc1, Atp1a3, Scrt1, Pitpnm3, Bahd1, Thy1, Kctd9, Phospho1, Ccdc141, Kcnab3, Lsamp, Gjb6, Sipa1l1, Coro6, Trpc3, Emc9, Lcorl, Inppl1, Enah, Ypel4,
Cp, Kcnmb4, Nat8l, Reep2, Eomes, Tmem63c, Syngr1, Micos10, Matk, Mtus1, Eef1a2, Ntn1, Uhmk1, Fastkd2, Cpne9, Sowahc, Cend1, Tpp1, Dlgap4, Cplx1, Adgrb2, Gjc3, Pvalb, Ankrd34a, Abcg4,
Rdx, Rab6b, Srrm3, Ankrd17, Gfra4, Uap1l1, Camk2g, Galnt9, Vangl1, Tbkbp1, Pcdh1, Rcbtb1, Fam163b, Dact2, Crtc1, Vamp1, Stxbp3, Mapk11, Eno2, Atp2b3, Sgtb, Lactb2, Camta2, Mdga1, Cck,
Nudt4, Fabp5, Kifc2, Rreb1, Sncb, Tiam1, Stmn3, Thsd7a, Fxyd7, Picalm, Ddx51, Kalrn, Camk2a, Sptbn2, Scn1b, Dagla, Abcc8, Cdh19, Mast2, Papss1, Cacng2, Chga, Slc12a5, Sptbn4, Sptan1,
Adarb1, Cracd, Daam1, Rbfox3, Rnps1, Wac, Pou6f1, Rhbdl1, Fpgt, Tmem8b, Cacnb3, Slc12a2, Rapgefl1, Syngr3, Ccdc136, Vps4b, Tlcd3b, Atp2b2, Tmeff2, Mobp, Hk1, Stac2, Nelfe, Iqsec3, Robo3,
Sdha, Tmem145, Plekhg5, Begain, Bcar3, Fibcd1, Tmem25, Npy

Study: PMID:31015293
